Organism: Homo sapiens
Source: Enrichr library L1000 Kinase and GPCR Perturbations
Set type: genes differentially expressed after knockdown, knockout, mutation or overexpression of the named gene
Resource: https://clue.io/

Up-regulated or higher (300):
ABHD8, ADAM18, ADAM5, ADRB3, AFDN, ALPI, AMELX, ANGPT1, ANKFY1, ANKRD1, AP1M2, APOE, ARHGEF26, ARHGEF4, ARVCF, ATOH1, ATP2B2, ATP2B3, ATP6V1C1, ATXN3L, AURKAIP1, BAG4, BAIAP2L2, BARX2, BTN2A3P,
C10orf95, C19orf73, C8A, CACNG5, CAPN11, CBARP, CBX2, CCAR2, CCDC134, CCDC87, CD93, CDADC1, CDK17, CHAT, CHRM4, CHRM5, CHST5, CNOT4, CREBBP, CRIM1, CTNND2, CYP2A7P1, CYP2U1, DCAF1, DIP2A,
DLGAP1, DMC1, DNAH17, DPP3, DTNA, DTNB, DUSP21, DYM, E2F2, EEF1AKMT2, EMX1, EPB41L4A-DT, ETFA, FAM182A, FAM186A, FAM76A, FAM90A1, FBXO22, FBXO3, FES, FETUB, FGFBP1, FHL1, FLJ42627, FLT1,
FN3K, FRMD4A, FSTL3, G3BP1, GAD2, GADD45GIP1, GALNT3, GARNL3, GCHFR, GDF15, GGTLC1, GINS4, GJD2, GLRB, GNL3L, GNL3LP1, GPM6A, GPR25, GPR63, GPRC5B, GPX5, GRIK5, GRM7, GRSF1, GTF2I,
GUCY1A2, H1-1, H2BC12, HCG9, HERC2P3, HIGD1A, HLA-DOA, HNRNPK, HS3ST3B1, HTR1B, HTR4, IBA57, IDH3B, IDI2-AS1, IFNA1, IFT54, IGSF9B, IKZF4, IL17A, ISG20L2, KCMF1, KCNC1, KCNH1, KCNJ10, KCNK13,
KCNQ2, KCTD14, KIF17, KIF21B, KIF24, KIF25, KIF25-AS1, KIR3DX1, KLF7, KLHL28, KLK15, LAMB4, LCOR, LGALS13, LILRA4, LILRA5, LINC00260, LINS1, LOC100093698, LOC100131532, LOC100287387, LOC339290, LOC729799, LOXL1, LPAL2,
LSAMP, LSM4, MAGIX, MAP9, MAPK4, MBD2, MCOLN1, MCTP2, MMP15, MMP20, MMP27, MOGAT2, MPL, MRTFA, MSRB1, MT1H, MTRF1L, MUSK, MYCNOS, MYH13, MYOM2, NBR2, NDOR1, NIPAL2, NPY2R,
NPY6RP, NR4A3, NR6A1, NRXN2, OCLN, OPRD1, OR10C1, OR2B6, OTOF, OXCT2, PACC1, PAX2, PCDH11Y, PCDHB6, PDCD5, PDE6B, PDHA2, PDPR, PDYN, PFDN6, PHC3, PHF20, PIGG, PIK3R4, PLA2G10,
PLA2G2E, PLEKHM1, PMCHL1, POU4F3, PPARG, PPP1R14D, PPP2CA, PPP4R4, PRDM11, PRKCQ, PRKG2, PRPF4, PSG3, PSG5, PSMB9, PSMD5, PTPN11, RAB40C, RBBP9, RBMXL2, RFX3, RGS10, RNF11, RPL6, RPS6KA6,
RRAGB, SAMSN1, SCN10A, SERPINF2, SH3GL3, SHANK1, SIPA1L1, SIRT4, SIRT5, SLC1A7, SLC25A14, SLC28A2, SLC8A1, SLITRK3, SMIM7, SNORA21, SOCS2, SPCS3, SPRR3, SPTBN5, SSX7, STRN, STX7, SUPT7L, SYNGR4,
TACR1, TAS2R3, TCP10L, TCTN1, TDRD12, TEX11, TEX13B, TGFB2, TIGD6, TLE2, TMEM11, TMEM177, TNNI3K, TP53AIP1, TPM1, TREX2, TRPC4, TRPC5, TRPM8, TSPY1, TTTY2, TUB, TUBB7P, TULP1, UBE2L6,
ULK1, UQCRC2, VPS50, VPS53, VRK3, VWA5A, WHR1, WNT3, WT1-AS, XBP1, XIST, XRCC6, ZBED4, ZBTB24, ZBTB43, ZER1, ZNF205-AS1, ZNF362, ZNF391, ZNF471, ZNF480, ZNF549, ZNF721, ZNF778, ZNF780B

Down-regulated or lower (300):
PSMG2, SAP130, EDEM1, RGS6, DRG2, ZNF282, MET, RNASE4, SLC16A5, FAM53B, GAB1, HDAC3, C3orf52, MSH6, ANKRD40, CASR, TMEM243, BAD, PPP4R1, VRTN, KARS1, ACSL3, HOXB6, MAP2K2, EFEMP2,
DCAF7, SLC37A4, CDKN2A, TOE1, PTPN21, SUN2, TRPV1, GEMIN4, PEPD, OPHN1, CAST, UBA7, RNF40, MICA, SF3A3, TBPL1, PLCG1, LHPP, PPARD, IKBKB, F13A1, GRAP2, HOXC13, PUM2, STIM1,
PA2G4, NOL6, ZNF473, ACTR5, TNMD, SPAG7, LRP1, TBC1D10B, MAPK8IP3, FXR2, NOL9, CCDC81, CLTC, ARF4, LRCH1, ATP1B1, KRT23, TRAF2, MPZL2, HDAC1, MUS81, TP53TG5, CHRNG, CDCA3, LY6G6C,
STK25, LRRC8E, DNA2, UNC119, HFE, NAA38, FLOT1, TBC1D29P, RANBP3, CRYZ, CNGB3, SETD2, TOM1, EIF4EBP2, RAB4A, ANAPC13, EZH2, KAT6A, EPB41L2, SEC24C, YAP1, ACADVL, SLC61A1, KRT8, CDH4,
C11orf16, ZBTB22, KCNK7, CR2, TPI1, KDM4C, SEL1L, MLLT10, F2RL3, ATAD3A, ARHGEF5, PLK1, TAS2R1, MAPRE2, GTSE1, IRF5, RDH8, PACS2, STK24, SPAST, TBC1D15, NCKIPSD, TMEM109, PYCR1, MPO,
MOS, CCDC33, TAOK2, PHF11, KAT6B, TCL6, FUT5, KRT33B, INTS15, R3HCC1, TRMT61A, TRMT13, PCDHB1, PFDN1, IFT122, SCP2, LOC730227, CA5B, CPLX2, FOXP3, HAUS5, CLCNKB, ATF7, ERMP1, NRP2,
DCTN2, ARHGEF10L, LBR, IST1, RNF2, USP6NL, SLC25A40, PURG, CHST11, MID1IP1, FGF3, CHST2, CABIN1, MALT1, CDC42EP2, ARHGEF1, GNS, RSRC1, PKMYT1, NCBP3, ARHGEF16, ADAMTS7, HNRNPA1, MTA1, TRIM62,
SCGB2A1, LSM14A, SEC14L4, RNF185, TAF4, S100A13, FAT1, ZBTB7B, ETFB, TCL1B, IP6K1, GSTCD, COPS7B, NPR2, UTP18, PCNA, PRCC, MSRA, MEPCE, DKK4, LRRC47, IK, RIN2, ALG3, PPP1R13B,
NAA50, SLC17A9, ZNF444, LCAT, ATP6V1B2, KCNE2, ARHGEF11, CENPO, MED16, RPS15A, MTMR8, CYB561D2, MAZ, RCE1, USF2, SZT2, RNF220, NPPA, TCF25, PRR3, ZMYND8, ADH7, PIN1P1, LHX5, HERC3,
TMEM106B, PMM2, SND1, PTGDR, RPL39, MPP3, HIRIP3, NRF1, ECHDC1, STMN1, PHKA1, HAB1, OSBPL8, CDK4, ZNF215, TRPC4AP, E2F1, FKBP15, KIF20B, BIRC5, CACNA2D1, MBNL1, S100A12, NUBP2, CASC3,
ANKRD36, CORO7, SLC39A1, APPL1, PRSS53, RPL10L, KTN1, PROSER1, BORA, ICAM1, ADAM19, ZFP64, HGSNAT, CFAP410, CENPT, SLC49A3, RAG2, HSPA9, KDM1A, IHH, SLC29A3, ST3GAL6, ITGB5, SF3B3, WDTC1,
DIS3, TIMELESS, BMP4, ATN1, NADK, ASF1B, FOXN1, AP2B1, LYPLA2P1, ZNF768, TCF15, GNA11, TCF3, PREP, HOXB3, LRRTM2, PPIA, EGFR, KCNC2, PSMC2, HEATR3, UFL1, ITGB8, KRTAP5-9, RHAG

Set: NMUR2 knockdown 96h HEPG2
